APTO-253_HepG2/C3A
Homo sapiens, Harmonizome dataset Tahoe Therapeutics Tahoe 100M Perturbation Atlas

APTO-253 perturbation in HepG2/C3A cell line (Tahoe Therapeutics)

Set type: drug perturbation
Association: gene-drug perturbation associations by differential expression of gene following drug perturbation
Measurement: gene expression by RNA-seq

Increased expression (100):
IGF2 PLCB1 SAMD4A DSPP VCL LRMDA GBE1 SVIL PLOD2 FNDC3B FN1 ROBO1 EXT1 HIVEP2 TXNRD1 DST DCBLD2 PAWR KYNU LRRTM4 ITGAV ZBTB20 GPC6 P4HA1 ENO1
PTCHD4 PALLD AGAP1 TRIO RUNX1 ATXN1 SLC41A2 ZNF644 CTNND1 PTPRM JMJD1C RALGAPA2 STAT1 GCLC PTP4A1 PDLIM5 NRIP1 TBC1D22A MALRD1 NEDD9 FILIP1L LPP DTNA IMMP2L NPAS2
AHR RASA2 GLIS3 NEDD4L FOXP1 FAM107B MBNL2 LMCD1 SLC20A2 NR3C1 MYO1E ADAM9 KIF21A H1-0 DIAPH1 FNIP1 ANKRD12 AFDN HS2ST1 EIF2AK2 EPC2 TNFRSF21 LRBA TXNIP PRRC2C
RAD51B MBD5 RIGI ARHGAP9 MYO5B TLE4 CRY1 PNRC1 CEMIP2 ZFAND3 MRTFA RNF213 ENKUR BNIP3L KIAA1217 GRB10 SMURF1 PLXDC2 KDM4C CADM1 RRAS2 ZSWIM6 GLIPR1 USP47 MCU

Decreased expression (100):
SERPINA1, APOA2, SERPINE1, TIMP1, AKAP12, MT2A, TPT1, IGFBP1, TM4SF1, RPL37A, HMGA1, RPS6, APOB, SLC38A2, GAPDH, RPS27A, RPL11, RPLP1, RPS29, IER3, CTSB, GPC3, FTL, GMDS, TMSB10,
RPS8, RPL35A, RPS24, RPS3, RPLP0, ACSL4, RASGRF2, NHSL1, RPS12, HSP90B1, RPLP2, RPS23, SERPINA3, RPL37, RPL31, EML4, LYZ, RPL9, APOE, RPL26, RPL38, RPL12, RACK1, RPL34, RPS19,
ITGA1, RAI14, RPS5, RPL13A, FBF1, SLC38A1, RPL28, CAMK2N1, SDC4, RPS25, RPL30, RAPGEF5, IGFBP3, TBC1D8, CNKSR3, APOA1, ARL6IP1, RPS17, RPS20, RPS13, RPL10A, AMBP, PLA2G2A, PITPNC1, GDF15,
PTPRN2, EIF1, HPCAL1, RPS16, ACTG1, MCL1, FRMD5, RPL23, ITGA2, B2M, RPL36A, APLP2, PTMA, GNAS, HSP90AA1, TFPI, RPL7, NFAT5, NAP1L1, FERMT1, TRIM26, NPR2, RPL36, EEF1B2, SELENOP
